Organism: Homo sapiens
Source: BioGRID ORCS
Library: Bassik Human CRISPR Knockout Library (CRISPRn, knockout, Cas9)
Format: Pool, positive and negative selection
Genes scored: 19875
Analysis: Phenotype scores based on log2 fold enrichments
Hit criterion: Score.1 (T-score) < -2.5 OR Score.1 (T-score) > 3.0
Study: Han K (2020), PMID 32238925

Hits (605):
CRKL, USP48, CPD, ZMYND8, RIC8A, CARM1, CCND1, KRAS, SFPQ, FERMT2, TADA2B, MAPK1, TGFBR1, N4BP1, RLF, MEF2D, UBE2J2, MED24, ZSWIM8, BEND3, MEMO1, FBXO11, PDCL, IRS1, FUS,
SLC33A1, GATAD2B, MET, FOS, METTL1, NAPG, PSMG2, UPF3B, AC002398.9, LSM12, HDAC4, LAMA1, CYCS, CHTOP, BHLHE41, UBL7, ASB7, PROCA1, CHTF8, EIF1, HEATR1, MAP3K2, JUNB, UBE2H, APEX2,
MARK2, ATP2C1, SOS1, KMT2B, PSME3, NHEJ1, AUP1, SPRR2D, SINHCAF, CDK4, ZMYM2, PIK3CA, CDC45, EEF1A1, TGFBR2, KDM2A, ICMT, ZNF519, PTPN2, ZMYM4, ARHGAP28, CCDC134, PKN2, TAF5L, JUN,
PCBP1, EIF4G3, TOE1, IGF1R, AEBP2, TBC1D29P, UBAP2L, SIRT6, TUBB6, RAB12, CFAP144, MYO19, KANSL1, CEP76, H2AZ1, CITED2, RAF1, RSU1, RPL23A, TGIF1, RHOA, TEAD4, WWTR1, NUDCD1, USP15,
TSC22D2, PIAS3, EDC4, KBTBD2, XPNPEP1, PRELID3A, MBTD1, MTA3, YARS2, OSTC, QKI, AKR1A1, RBM15, SCRN2, MDM2, PRCC, ZNF644, GRB2, MED15, SMARCE1, ARHGEF7, PRMT7, TMX1, SSR3, MTHFD2,
NSD1, H4C15, KANSL3, MLF2, UBE2Q1, TPM3, ELAVL1, SRSF7, MOB4, NACC1, RNF145, RRAGC, MSI2, CAPG, EXT1, RUNDC3A, RASSF8, USF3, CDC37, MPPE1, VEZF1, TP73, EXOSC3, METTL4, WNK1,
API5, CCDC51, C1orf74, RFXAP, PKNOX1, SP3, ALG10, USP14, PPP2R5E, MAP2K5, ACIN1, DICER1, NCAPG2, RBM41, ATF1, CCDC9, MBD3, NCSTN, ZNF143, PRDX6, YPEL5, EIF4A1, TFAP2A, RP11-544M22.13, CIDEA,
IFI35, MC2R, RPL28, RAB5IF, PPCS, RALBP1, CASC3, KLHL42, GLRX3, OR5H1, SUPT20H, CORO6, KDELR1, KLRK1, GPHRB, MAP2K4, ARHGDIA, RANBP9, NLK, TMEM165, WDR26, ORC1, POGZ, CDRT15P3, GAB1,
SON, SLMAP, TRAF2, CDC7, WDR43, PRPF38B, SP2, SBNO2, ZNF827, SGF29, RPLP1, CCL18, TRAF4, IGKV1-37, ZCCHC4, FBXO22, IER3IP1, SRARP, DDX6, GTF3C1, TRAF7, CCND2, PTPN11, S100A11, UMODL1,
C12orf57, ALG2, CD6, KAT2A, STRN, ARHGEF11, TIPARP, UBE2Z, KIAA0232, SMG9, SLC2A14, MLST8, CELF1, NECTIN4-AS1, STT3A, TMEM240, AKT1, INPP5B, STAT5B, HLCS, SLFNL1, PKP4, TRAJ41, PAK2, VAPA,
LIN7C, THUMPD1, KCNK9, CISD3, ALDOC, LRRC41, CLCN6, SMAD6, DGKD, TOP2B, TPX2, CAPRIN2, DHRS11, PSMD3, PTPRM, ZC3H11A, MYL12B, PLEK2, ZMYM1, DDI2, DHX8, DNASE1, TSR3, FURIN, LINC01119,
PPP4R2, GET3, CHUK, ARPC4-TTLL3, SLC7A5, CLTA, GCSH, KMT2A, LSM6, LSM1, GPI, VGLL4, CNOT1, SIRT7, AIDA, ZNF622, PTBP1, PSIP1, RPRD2, SMAD4, MTR, MKRN2, VPS37A, SPAG7, FOXRED1,
CERK, OTUD6B, KEAP1, ANKRD28, SHD, WTIP, ZNF76, DMAC1, GTPBP3, GCN1, FOSL2, SLC3A2, CLPX, TEPSIN, UNK, RFX5, CLASP2, H2BC4, BAG2, ARHGAP12, PPP2R3C, FDX1, TKT, CCDC167, CNEP1R1,
STK11, TFEB, WASL, SOX4, ZNF202, NUP133, C6orf47, NFIC, KRIT1, LUZP1, HSP90AB1, RCOR3, EIF4E2, SIK3, RAN, DMAC2, SMAD5, XPO1, DAZAP2, IKZF2, RIOK2, ARRDC3, NME6, TAOK1, ADSL,
STAG1, ANKHD1, RAB1A, ROCK2, ATG3, SDHAF1, BAK1, AC016586.1, NFIB, CNOT2, ATF7IP, HELZ2, ARHGAP45, UCHL5, PCYT2, TCF19, UMPS, AJUBA, GET1, LMNB1, SKP1, TUBB2A, SLC30A1, KIRREL1, H2AC12,
UBTF, PTPN23, CEP120, MAP2K3, ARHGAP35, CGB7, TRIM28, CAB39, KCTD1, COPS5, UBR7, APOF, ACTR8, GLUD1, ITGB1BP1, SERF2, CGB3, MYBL1, KAT7, LRG1, TXNRD1, PURA, HSD17B12, SLC1A5, ABI1,
MBTPS2, PHLDA1, RMC1, NPFF, ATG12, ABCA7, L3MBTL2, ATP2B1, DHODH, ROMO1, LIAS, INO80C, OPA3, SRF, COPS2, PAICS, NOP56, HNRNPA1, SMARCA4, MRGBP, HAPSTR1, SEC14L1, KCTD9, SMARCAD1, PCGF1,
SPRYD4, SMARCA5, UBE2K, ARL6IP1, WRAP53, PTDSS1, MPC1, MIER3, MECR, DLAT, LPP, SOCS6, MEAF6, KPNA2, CAPRIN1, HSPA14, CEP43, SIRT1, PITRM1, TSPYL2, KCTD15, MDH2, EI24, EPC1, ACTR2,
EPC2, RAB7A, ASXL2, TXNDC17, CAD, ATF7, SKIL, INO80D, CTNNA1, IRF2BP1, GET4, CDC50A, TENT4B, SELENOI, ANKRD39, CDKN1A, TBL1XR1, PABIR1, IRF2BPL, EZH2, LIPT1, DNTTIP1, ZEB1, GOLGA7, TFPT,
TAX1BP3, SETD2, CNOT3, MIDEAS, RBFOX2, PDHB, CCDC124, UBE2G1, KHDRBS1, AAGAB, LDB1, DNM2, TAF11, FXR2, CSTF2, STIP1, AP2S1, CNOT10, NFIA, SREBF1, INO80, TMEM41A, KLF6, ELK1, HMBS,
RING1, NPRL2, SPOP, BMI1, ZBTB7A, RNF126, CAND1, NUDT5, SMARCB1, STRAP, FXR1, PTPA, GTF2I, CYB5R4, PIK3R3, IRF2BP2, DAPK3, RUNX2, XPO6, ACTR3, YWHAE, MGA, CCDC32, PDAP1, HGS,
SETDB1, NPRL3, SLC16A1, CDYL, KMT2D, USP9X, DHX29, RB1, DEPDC5, CNOT11, FOXC1, CDH2, NFRKB, PTPN12, COMMD3-BMI1, MYH9, SEPHS1, BSG, PTEN, DNAJC9, ZBTB10, SAV1, CSDE1, ACTR5, SENP8,
ZMYM3, CSNK2A1, AIP, COPS8, PLXNB2, DCUN1D3, TIPRL, BAG6, TSC2, ZIC2, DRG2, SLC25A1, LATS2, RALGAPB, NCOA6, CBFB, ARIH2, PDHA1, ATXN7L3, CCM2, CDKN1B, DPF2, KDM4A, RUNX1, KDM6A,
SUV39H1, ARID1A, FZR1, PTPN14, TSC1, FOXE1, AP2M1, NF2, ZNF292, AHR, MNT, MTF2, BAZ2A, CUL5, AMBRA1, FRYL, EGR1, ARNT, USP7, CHD7, EP300, MAPK14, PHIP, STEEP1, CEBPB,
EED, PDCD10, SUZ12, CREBBP, PHF6

Screen: Cell-essential genes and growth restrictive genes in spheroid growth conditions compared to mono-layer growth conditions in NCI-H23, 3D spheroid growth
The authors identified genes with differential effects in 3D growth conditions by normalizing 3D phenotypes against the corresponding 2D phenotypes (3D/2D).|KO of genes with a positive T-score results in increased proliferation, suggesting the gene normally acts in a growth restrictive manner. KO of genes with a negative score results in decreased proliferation, suggesting the gene normally acts in a cell-essential manner
Cells: NCI-H23 (Lung Adenocarcinoma Cell Line)
Setup: Timecourse, 21 Days, 3D spheroid growth
Phenotype: cell proliferation
